Organism: Homo sapiens
Source: Harmonizome dataset Tahoe Therapeutics Tahoe 100M Perturbation Atlas
Set type: drug perturbation
Association: gene-drug perturbation associations by differential expression of gene following drug perturbation
Measurement: gene expression by RNA-seq

Increased expression (100):
- ERRFI1 (ERBB receptor feedback inhibitor 1)
- KCNMA1 (potassium calcium-activated channel subfamily M alpha 1)
- COL6A3 (collagen type VI alpha 3 chain)
- HSPA5 (heat shock protein family A (Hsp70) member 5)
- FAM13A (family with sequence similarity 13 member A)
- NDRG1 (N-myc downstream regulated 1)
- HSP90B1 (heat shock protein 90 beta family member 1)
- FTH1 (ferritin heavy chain 1)
- CDH13 (cadherin 13)
- CALR (calreticulin)
- MYH9 (myosin heavy chain 9)
- PLOD2 (procollagen-lysine,2-oxoglutarate 5-dioxygenase 2)
- COL5A1 (collagen type V alpha 1 chain)
- LIMS1 (LIM zinc finger domain containing 1)
- ELL2 (elongation factor for RNA polymerase II 2)
- TGFBI (transforming growth factor beta induced)
- SND1 (staphylococcal nuclease and tudor domain containing 1)
- HYCC1 (hyccin PI4KA lipid kinase complex subunit 1)
- SMYD3 (SET and MYND domain containing 3)
- SEC24D (SEC24 homolog D, COPII component)
- GBE1 (1,4-alpha-glucan branching enzyme 1)
- HOOK2 (hook microtubule tethering protein 2)
- FLNA (filamin A)
- NBAS (NBAS subunit of NRZ tethering complex)
- MYSM1 (Myb like, SWIRM and MPN domains 1)
- HUWE1 (HECT, UBA and WWE domain containing E3 ubiquitin protein ligase 1)
- PTGES2 (prostaglandin E synthase 2)
- CNOT4 (CCR4-NOT transcription complex subunit 4)
- GLS2 (glutaminase 2)
- COG5 (component of oligomeric golgi complex 5)
- ZSWIM6 (zinc finger SWIM-type containing 6)
- MARCHF6 (membrane associated ring-CH-type finger 6)
- RPS2 (ribosomal protein S2)
- NPM1 (nucleophosmin 1)
- SERINC1 (serine incorporator 1)
- FGFR1 (fibroblast growth factor receptor 1)
- TRIO (trio Rho guanine nucleotide exchange factor)
- HMGB2 (high mobility group box 2)
- HMGA2 (high mobility group AT-hook 2)
- BNIP3L (BCL2 interacting protein 3 like)
- BNIP3 (BCL2 interacting protein 3)
- PTK2 (protein tyrosine kinase 2)
- ITGA2 (integrin subunit alpha 2)
- IL6ST (interleukin 6 cytokine family signal transducer)
- ANKRD36 (ankyrin repeat domain 36)
- UBA6 (ubiquitin like modifier activating enzyme 6)
- EXT1 (exostosin glycosyltransferase 1)
- TEAD1 (TEA domain transcription factor 1)
- GSE1 (Gse1 coiled-coil protein)
- USP24 (ubiquitin specific peptidase 24)
- MAML2 (mastermind like transcriptional coactivator 2)
- JMJD1C (jumonji domain containing 1C)
- POLR2A (RNA polymerase II subunit A)
- P3H1 (prolyl 3-hydroxylase 1)
- DPYSL2 (dihydropyrimidinase like 2)
- RAD51B (RAD51 paralog B)
- ZCCHC7 (zinc finger CCHC-type containing 7)
- TLK1 (tousled like kinase 1)
- SELENOF (selenoprotein F)
- SSBP2 (single stranded DNA binding protein 2)
- MATR3 (matrin 3)
- AUTS2 (activator of transcription and developmental regulator AUTS2)
- TNKS (tankyrase)
- SRRM2 (serine/arginine repetitive matrix 2)
- FNIP1 (folliculin interacting protein 1)
- ITPR1 (inositol 1,4,5-trisphosphate receptor type 1)
- ITGA5 (integrin subunit alpha 5)
- PUM1 (pumilio RNA binding family member 1)
- UBN2 (ubinuclein 2)
- MTREX (Mtr4 exosome RNA helicase)
- SLC41A2 (solute carrier family 41 member 2)
- ANTXR2 (ANTXR cell adhesion molecule 2)
- CANX (calnexin)
- GNAS (GNAS complex locus)
- CNOT1 (CCR4-NOT transcription complex subunit 1)
- MED13L (mediator complex subunit 13L)
- PRKCA (protein kinase C alpha)
- PNPLA8 (patatin like domain 8, phospholipase A2)
- ARB2A (ARB2 cotranscriptional regulator A)
- ELF2 (E74 like ETS transcription factor 2)
- ATP11B (ATPase phospholipid transporting 11B (putative))
- TRA2A (transformer 2 alpha homolog)
- SLC5A3 (solute carrier family 5 member 3)
- NEDD4 (NEDD4 E3 ubiquitin protein ligase)
- ANLN (anillin, actin binding protein)
- TENT4A (terminal nucleotidyltransferase 4A)
- NRBP1 (nuclear receptor binding protein 1)
- PGGT1B (protein geranylgeranyltransferase type I subunit beta)
- TTC3 (tetratricopeptide repeat domain 3)
- DSTN (destrin, actin depolymerizing factor)
- BHLHE40 (basic helix-loop-helix family member e40)
- DNAAF9 (dynein axonemal assembly factor 9)
- DPYD (dihydropyrimidine dehydrogenase)
- CCNY (cyclin Y)
- PHF21A (PHD finger protein 21A)
- AGFG1 (ArfGAP with FG repeats 1)
- CTNNA1 (catenin alpha 1)
- SRGAP1 (SLIT-ROBO Rho GTPase activating protein 1)
- PCOLCE (procollagen C-endopeptidase enhancer)
- PDIA4 (protein disulfide isomerase family A member 4)

Decreased expression (100):
MT2A IGFBP3 TMSB10 GAPDH VIM HLA-B B2M TIMP3 SERPINE1 ZC3HAV1 ESYT2 MARCKS SPARC AKAP12 TPT1 PHLDA1 ADM CALD1 FNDC3A ERO1A SEC31A VCL TFPI ARF4 LOX
MAP1B TAGLN2 USP34 PRSS23 ACTG1 CAV1 DSCAM PNRC1 PTMA RAP1B LDHA SDC4 TPM4 IGFBP7 AGAP1 RPL35A ITGB1 SCAF11 CYP1B1 COL1A2 ERC2 NRP1 MRTFA AFF4 RAI14
CADM1 CD55 TMEM87A UBE2H GFPT1 RTN4 RBPJ S100A6 ANKIB1 ADAM9 ASPH AKAP9 POTEF ACTR3 ZEB2 PTBP3 HIP1 ANKHD1 TNS3 MYOF TANC2 MAP4K5 CYLD ZFP36L1 CDK6
INHBA COL6A1 UBE2R2 CLTC RALA GLIS3 AKT3 SPAG9 ZMYND8 RPL19 CD109 AOPEP FN1 CALU TMEM158 RPL36 TIMP1 TNRC6B TPM1 NABP1 CD63 TUT7 BMPR2 LMO7 FAT1

Gene set: Epirubicin (hydrochloride)_SW 1088
Epirubicin (hydrochloride) perturbation in SW 1088 cell line (Tahoe Therapeutics)
